Organism: Homo sapiens
Source: Enrichr library RNAseq Automatic GEO Signatures Human
Set type: genes differentially expressed between conditions of a GEO RNA-seq study

Up-regulated or higher (250):
UBE2H, TLR4, FAM131B, FSTL3, SMURF2, SGPL1, LAMC2, ATOSB, JPT1, MICAL3, JUNB, H1-0, PLAU, TINAGL1, RALB, ATXN1, GLS, PTK2, GRB10, IGF1R, FERMT1, SLC38A2, SEMA7A, CLDN4, MMP14,
TTYH3, GADD45B, RAB5B, ABLIM3, GNG12, GALNT10, GASK1B, CALR, CLTB, S100A2, LFNG, ARHGEF40, KRT17, LYPD3, MYADM, TAGLN2, BAIAP2L1, ITGB1, KIF3C, PNP, DNAJB2, NKD1, ITGB6, B4GALT1, SKIL,
TMCC1, OCIAD2, NBEAL2, PDXK, MYOM3, FGF1, KRT8, S100A6, ZSWIM4, CDH3, SEL1L, PRKCA, TFF1, ANTXR2, S100A10, LRP10, LAMB3, USP53, DNAJC3, TUBA4A, WNT7B, FZR1, PITPNM1, SMURF1, KLK6,
CD59, RASA1, FAM168A, INAVA, CUEDC1, KCNN4, POLD4, ADAM19, PPP1R13L, PLAUR, H3-3A, S100A16, HYOU1, IER3, KIAA0232, KLHL25, ITGAV, TMEM50B, CDHR5, CCDC9B, BTG1, TPM4, SDCBP2, HERPUD1, NUAK2,
ATP9A, DPYSL3, MAP7D1, PDIA4, HSP90B1, TUFT1, YWHAZ, TLN2, ETS1, NEK7, RASSF8, BHLHE40, SLC2A1, MRTFA, ARHGEF18, JUP, DDR1, EGFR, RHOF, EPHA4, FOXL1, TUBB3, EMP1, ELK3, CARD10,
EHD4, HSPA5, IL17RD, NT5E, ACTB, IRF6, SERPINB5, AMIGO2, SMAD7, ACAA2, STT3B, SFN, TES, PGM2L1, ITPRID2, F3, SQOR, ALS2CL, ATP1B1, DVL1, YPEL5, ULK1, LAMA3, ACTG1, DNAJB11,
HOXA7, JAG1, KPNA7, CCNG2, KRT80, ARHGAP29, TAPT1, PTK2B, CDK2AP2, TNS3, MCL1, STK38L, APAF1, PXN, PHLDB1, SLC7A5, TSPAN14, FGD6, MYO10, CAPN2, DSC2, MBOAT2, SMOX, PTPRK, RHOC,
FOCAD, CYTH1, CD24, ADGRG1, EFNB2, ABHD2, FSCN1, CDKN1A, RDX, KIFC3, UBASH3B, ZNF185, GSN, PDGFB, TNFAIP1, FURIN, HEPHL1, PMEPA1, EPHB2, GRAMD1A, TXNIP, PCDH1, PMP22, KLF7, PITPNM3,
CCDC80, IGSF3, ECM1, NDRG1, ITPRIPL2, ITGA3, SHROOM4, JUN, TNS4, PDIA3, S100A11, KRT6B, KCTD11, MIDN, MTMR11, DUSP6, AKAP12, ITGA2, MANF, ANXA5, DNAJB9, NEDD9, ECE1, PNMA1, INPP4B,
SDF2L1, SERPIND1, WNT11, SPTBN5, UNC13D, ANXA2, BCAR3, ZBED2, CTDSP2, KRT6A, CYTH2, EPHA2, SYT13, GPRC5A, GJB3, POPDC3, SMAD3, RHOB, PLEK2, TGFBI, ZFP36L1, MYEOV, ITGB5, MYORG, KRT19

Down-regulated or lower (250):
ABCC2, ABCE1, ABCF2, ADCY3, ADGRF1, ADORA2B, AIRIM, AKAP1, ALDH18A1, ALDH1B1, AMPD2, ANP32A, AREG, ARID5B, ARMC6, ASB13, ATAD3B, ATIC, BOP1, BRIX1, C19orf48P, CAD, CCDC86, CD44, CDC25B,
CDCA7, CDCA7L, CDK4, CDX2, CEBPZ, CFAP97, CFTR, CHDH, CILK1, CLCN2, CLDN2, CLUH, CNBP, COA4, COA7, COLGALT1, CXCL5, CYB5B, DDX10, DDX18, DDX21, DDX56, DHX33, DHX34, DHX37,
DKC1, DNAJA3, DPH2, DPP4, E2F5, EFNA3, EIF3A, EIF5B, EPN3, EPS8, EREG, ERLIN1, EXOSC2, FAM53B, FARSA, FARSB, FBXO41, FGFBP1, FKBP4, FOSL1, GALNT5, GCNT3, GEMIN4, GEMIN5, GNE,
GNL3, GPATCH4, GRWD1, GTPBP4, HEATR1, HGH1, HK2, HNRNPF, HPDL, HS3ST1, HS6ST2, HSPA8, HSPA9, HSPD1, IFRD2, IL17D, IMP3, IMP4, IPO4, JAG2, JMJD4, JPH1, KCNE3, KITLG, KRI1,
LARP1, LGR5, LMNA, LRATD2, LRPPRC, LTV1, LYAR, MAL2, MANEAL, MARS2, MCM2, MEPCE, METTL13, MGAT5, MIEF1, MRPL12, MRPS2, MRTO4, MSH6, MTSS2, MUC20, MYB, MYBBP1A, MYC, MYO1B,
NAMPT, NAT10, NCLN, NCR3LG1, NEU3, NIFK, NIP7, NLE1, NOB1, NOC3L, NOL11, NOL6, NOL8, NOLC1, NOP14, NOP16, NOP2, NOP56, NOP58, NUCLEOLIN, PA2G4, PAICS, PALD1, PDCD11, PELP1,
PES1, PEX5, PFAS, PFKM, PGAM5, PHLPP1, PIGW, PKDCC, PLIN2, PNO1, POLE3, POLR1A, POLR1B, POLR1G, POLR3G, POLR3H, PPAN, PPAT, PPIF, PPRC1, PRKAR1B, PTDSS1, PTPRO, PUM3, PUS7,
PWP2, PYCR1, QSOX2, REPIN1, RIN1, RIOX2, RP5-862P8.2, RPF2, RPP25, RRP1, RRP12, RRP1B, RRP9, RRS1, RSAD1, RSL1D1, RUVBL1, SEH1L, SERBP1, SIGMAR1, SINHCAF, SLC12A2, SLC19A1, SLC1A5, SLC20A2,
SLC25A10, SLC29A2, SLC46A1, SLC5A6, SLCO4A1, SNTB1, SPNS2, SRM, SRSF7, SUPT16H, SURF6, TASOR2, TBC1D30, TFAP4, TFB2M, TFRC, THEM6, TLCD1, TMEM192, TMEM200A, TMEM97, TNFRSF1B, TNPO2, TOMM40, TRABD2A,
TRAP1, TRIM14, TRIM28, TRMT61A, TSPAN8, TSR1, TTLL12, TWNK, TXLNG, TYSND1, UCK2, UGT1A6, URB2, USP36, UTP14A, UTP20, UTP4, WDR12, WDR3, WDR36, WDR43, WDR74, XPO5, ZMYND19, ZNF703

Set: Fet Treated Rspo1 Tgfβ1 GSE103650 1
Study: GSE103650
